# CPC014 HA1E 6H-vorinostat-10.0

Organism: Homo sapiens
Source: Enrichr library LINCS L1000 Chem Pert
Set type: genes differentially expressed after treatment with a drug or compound
Resource: https://clue.io/

Up-regulated or higher (139):
CDC14B, EHD4, NAXD, KANSL1L, ABI2, PPP2R5A, MLLT11, PLXDC1, BNC2, ALMS1, RETREG2, CINP, AKR1C3, DIMT1, ANGEL2, MTERF3, SPINK2, CDKL3, AOX1, ATXN10, HIC2, ICAM3, BNIP3, CD8B, HLA-DRA,
CTNNA1, TMEM97, SLC38A6, CORO1A, HLX, PATJ, FBXL12, ARID1A, CPOX, CPNE6, CAMK2B, ITPK1, DSG2, SOD2, PROS1, CCNA1, TMEM230, TGM2, COCH, ANXA11, BIN3-IT1, STUM, FZD9, TEDC2, ATP6V0A2,
FRMPD1, C2CD2L, CRH, CPNE3, BEX4, MELK, ITGB4, GNA15, ABCC3, CMPK1, NOLC1, TCF20, GPER1, NPC1, TRIM2, ALDOB, MICALL1, PTPRO, CCDC144A, PLXNA1, ANKRA2, UBE2C, CLEC4A, NPHP4, HUS1,
CA12, APOE, DRD1, GOLGB1, PLS1, RFPL2, SRPK3, ISOC1, IL17RC, NOTCH1, PLEKHH3, AGPAT1, SLC29A1, VCAM1, KIF18B, WASHC3, COL18A1, COPZ2, ARFGAP1, ELK1, KDM6A, BATF, GRWD1, RAP2A, ESRRA,
GADD45A, AURKA, SEPTIN6, CYP1A2, CSTA, GALR3, ARSD, SRC, KIR3DL1, RIMS2, EDA, TRIB3, AR, PLXNB1, GOLGA1, CTSS, FKBP3, LHCGR, APAF1, C5, GNA14, ARHGAP28, DST, FBXO24, RALBP1,
DPT, EPS8L1, C6orf120, APMAP, FOSL2, FAM182B, DNAH3, BAP1, KLHL26, HSPH1, ENPP1, CALCRL, PLSCR2, ZNF821

Down-regulated or lower (97):
AAGAB, AASDHPPT, ABHD2, ADGRE3, AGXT, AIMP2, ALX3, AP3D1, APAF1, APOBEC3G, ARHGAP25, ARID5B, ARL3, ASAH1, ASGR1, ATP6V0E1, ATP6V0E2, BABAM2, BBS4, BBS7, BIN1, BLK, BRD4, CADM4, CALY,
CCHCR1, CD28, CD52, CD7, CDK5RAP3, CHD7, CHMP1B, CISD1, CRHR2, CYLD, CYP1A1, CYP2A7P1, DAXX, DDX3X, DDX4, DHX29, DKK3, DMAC2L, DMTF1, DOK4, DYRK1B, EPHA4, EPHB1, FAIM, FAM234B,
FAM50A, FDFT1, FHL2, GAPDH, GET1, GNAZ, GNPDA1, GUF1, HFE, HLA-DMA, HSPD1, IGFBP1, INF2, ING1, JMJD6, JPT2, KCNK5, KNG1, LINC01565, LOXL3, LYRM1, MAPKAPK2, MPP3, NPR2, NUS1P3,
NUSAP1, OXA1L, PAFAH1B1, PCLAF, PCM1, PRKAR1B, PTGES, PTPN1, RABGAP1L, RECK, REG1CP, RFX5, SH3BP5, TMCO1, TMPRSS3, TOP2A, TOX4, TUBB6, ZBTB35, ZNF148, ZNF232, ZNF395
